CPC002 HCC515 24H-h-9 dihydrochloride-10.0
Homo sapiens, Enrichr library LINCS L1000 Chem Pert

Set type: genes differentially expressed after treatment with a drug or compound
Resource: https://clue.io/

Up-regulated or higher (75):
THAP12, KCNF1, CAPNS1, HTR5A, EFR3B, PDLIM4, EGLN1, GATA2, PLIN3, C2orf72, ATG13, GLRX, GOLPH3, COMT, CLU, CD81, PLPBP, CACNA1C, CLCN4, ACTL8, ZNF821, IL1R1, ALPG, HTR3A, HESX1,
AIF1, DRD1, EI24, ERVMER34-1, CSK, CROCCP3, NHLRC2, BCL7A, CACNA1G, FBXO24, ZNF862, BLOC1S1, CEP68, PTGIS, C2orf68, EPB41L2, AKIRIN2-AS1, COL6A2, GTF2E2, CEP85, GCAT, AOX1, CYP2R1, PAGR1, ERN1,
CDK1, ATN1, CPNE6, CACNB1, DEFB1, CPOX, DRAM1, ADAMTS2, COL19A1, CCND3, C9orf40, AKR1A1, ATP8B2, EPHB2, FYN, PKP3, TAPBPL, ITGA6, ANXA11, CNNM3, CACTIN, EDEM3, ARSD, USP6NL, ITGA5

Down-regulated or lower (33):
- TACC2 (transforming acidic coiled-coil containing protein 2)
- F3 (coagulation factor III, tissue factor)
- KDELR2 (KDEL endoplasmic reticulum protein retention receptor 2)
- NOTCH2 (notch receptor 2)
- TES (testin LIM domain protein)
- NENF (neudesin neurotrophic factor)
- SGF29 (SAGA complex associated factor 29)
- SLC27A3 (solute carrier family 27 member 3)
- CYP2W1 (cytochrome P450 family 2 subfamily W member 1)
- ATP6V0A1 (ATPase H+ transporting V0 subunit a1)
- TAPT1 (transmembrane anterior posterior transformation 1)
- BCKDK (branched chain keto acid dehydrogenase kinase)
- ARL4C (ARF like GTPase 4C)
- KLF3-AS1 (KLF3 antisense RNA 1)
- GPAA1 (glycosylphosphatidylinositol anchor attachment 1)
- PUM2 (pumilio RNA binding family member 2)
- NSDHL (NAD(P) dependent 3-beta-hydroxysteroid dehydrogenase NSDHL)
- RAB3GAP1 (RAB3 GTPase activating protein catalytic subunit 1)
- JUN (Jun proto-oncogene, AP-1 transcription factor subunit)
- L1CAM (L1 cell adhesion molecule)
- ELK4 (ETS transcription factor ELK4)
- FBXO9 (F-box protein 9)
- RAB27A (RAB27A, member RAS oncogene family)
- AKR1C3 (aldo-keto reductase family 1 member C3)
- DPT (dermatopontin)
- ANKRD26 (ankyrin repeat domain 26)
- BCL10 (BCL10 immune signaling adaptor)
- PSME2 (proteasome activator subunit 2)
- DECR2 (2,4-dienoyl-CoA reductase 2)
- GAPDH (glyceraldehyde-3-phosphate dehydrogenase)
- KLK13 (kallikrein related peptidase 13)
- NR4A3 (nuclear receptor subfamily 4 group A member 3)
- BTF3P11 (basic transcription factor 3 pseudogene 11)
